Set: FOXB2
Species: Homo sapiens
Database: Harmonizome dataset CM4AI KOLF21J CRISPRi Gene Perturbation Atlas
Description: forkhead box B2 (NCBI Entrez Gene Database, 442425)
Set type: gene perturbation
Association: gene-gene perturbation associations by differential expression of gene A following perturbation of gene B
Measurement: gene expression by RNA-seq

Increased expression (219):
RUFY4, TMEM88, MUC5B, SLC25A45, TNFSF15, UTS2R, ISLR2, TEKT5, EPX, HPX, COLEC10, DNASE2B, DSG1, TCEA3, LIPJ, PRAM1, LHX2, BCL2L15, ASB17, CCNA1, NOTCH2NLB, HRG, DIRAS2, CPLX4, CCL25,
SEL1L2, OR52H1, SRPX2, RGPD1, VWA5B2, CSRP3, TSHZ1, SOX1, SPDYE11, HBM, FAM187B, C1orf141, IL4, FER1L6, GNAT3, PAX7, UCP1, DDN, FFAR4, GJB5, SKOR2, EPB42, SCNN1G, NRROS, PKP1,
DNASE1L2, BTC, CACNG1, CABP4, CD1C, IGFL3, PDILT, SPMAP1, TCERG1L, HEY1, SRGN, TBC1D3L, GCSAM, FAM228A, GATA6, OSTN, CD300LF, H1-6, TMEM271, STRIT1, PPIAP39, REELD1, H3C13, SMIM43, LHFPL7,
H3C15, ELOA2, CNTN6, HNF1B, TIMD4, OR51B5, AMBP, NXPE1, PCDHB11, OASL, LOC390937, FPR2, FAM153A, CBLN3, COXFA4L2, ZNF575, ARHGAP15, ATP2B3, GSC, PRR4, CREB3L3, C1QTNF9, CFAP45, PDE1B, TAS2R5,
UNCX, CDH17, TSPAN32, PSG4, POU3F4, AMER2, GSC2, POTEF, UBD, FGF16, CYP2C19, NYX, PIK3R6, FOXP3, LRCOL1, DMRT2, FCN3, MUC13, NUPR1, COX6A2, AMN, SMIM23, SMIM17, ADGRA1, ZNF750,
CST7, LCNL1, ERICH3, DNAJB13, CIB4, GALR2, TYR, CFI, CST4, PLA2G2A, ST8SIA4, DDX53, ETV3L, EOMES, GPAT2, C10orf90, BTG4, HAND1, IL17B, GREM1, GPR62, EFCC1, OXER1, CCNO, GGN,
SS18L1, DIO1, NCCRP1, ZBED1, BEST1, NOTCH1, CDC42EP3, RHOJ, CSPG4, SACK1F, ATG13, PTP4A3, NSD3, CTBP2, AP1G2, SLC25A51, H1-3, PRKCA, C9orf78, CHST12, CYFIP1, ARID4B, ZDHHC7, B3GLCT, SMOC1,
KCND3, DMBX1, CENPC, LOC124904542, PLCZ1, BMP8B, DISP2, RBM27, FOXN4, PPDPFL, ZC3H7A, UFD1, CRACDL, TOM1L2, P2RY2, FATE1, HSPA4, NPTX1, MMP19, CDON, SSC5D, KCNE5, THG1L, GEMIN2, WNT9A,
MTMR3, ARGLU1, POLR1A, SARNP, HIVEP3, PCSK7, TRPM7, FSCN3, STAM, TNFSF12, AGAP5, SRGAP2C, DKK2, PCSK1, TXNDC11, ZNF34, IPO5, SAMD3, DDX24

Decreased expression (105):
TNMD ANGPTL4 GAB3 BTNL8 ACTA1 KCNK7 ACHE ZNF99 GABRD PROKR1 TMEM187 WNT3A HES7 CACNA2D4 ARHGEF15 HEPHL1 DCST1 ANKRD63 DRC5 CCDC27 C22orf31 SPACA9 SPATA18 CFAP65 MSMP
TNFRSF11B RGS8 ABCC11 ASB9 SLC22A8 C2CD4B MIP ADPRH ABHD15 PCDHGC3 EVI2A PTDSS2 SNX24 CROT ZNF287 EIF4E2 SPSB4 TMEM135 AP2B1 MTRR UTRN EPHX3 GPR18 MEI1 SERPINE2
ADCY10 CHST14 NSMF FCGR2A ADAP2 ARPC1B PALM3 RSPH3 ABRACL PPARA BCLAF3 RNASEL PRPF39 MOG CCKBR UBC FDXACB1 TMED8 PELI2 USP20 GCC2 ZNF708 HSPB2 METTL24 SPOCD1
ARHGAP11B CKAP2L HECA SNRPA NMU DEPDC4 JARID2 AIMP1 CASP6 CYB5D2 IL6ST-DT NBDY SYT10 H3C2 APOE HMGN3 PRMT1 UBE2B PCDHA12 SPOUT1 CCNL2 CCDC102A LARGE2 NAE1 ZSCAN31
MICALL2 SCGB2B2 ZYG11A DHX38 CCDC120
